PRKCI knockdown 96h A549
Homo sapiens, Enrichr library L1000 Kinase and GPCR Perturbations

Set type: genes differentially expressed after knockdown, knockout, mutation or overexpression of the named gene
Resource: https://clue.io/

Up-regulated or higher (300):
ABCC9, ACHE, ACOXL, ADAM18, ADCK2, ADCY9, AIRE, ALOXE3, ANKRD26, ANKRD36BP2, ANKRD40, AP4E1, APC2, ARFGAP2, ARHGAP1, ARHGEF12, ARIH2, ASMTL-AS1, AVP, AVPR1A, B3GALT5, BMP8A, BTN2A1, BTRC, C14ORF56,
CA5BP1, CACNA1E, CACNA1G, CADM3, CASP2, CATR1, CDC42EP2, CDKL5, CHAT, CHRNB3, CHRNB4, CLOCK, CMA1, CNOT4, COL19A1, CR1, CRYBA1, CRYBA4, CRYGC, CSF2, CTAGE11P, CYP7A1, CYSLTR1, DGKE, DHX58,
DIAPH2-AS1, DISC1, DKFZP434C153, DLC1, DNAH17, DNTTIP2, DOT1L, DRAP1, DRD3, EBNA1BP2, EDA, EEA1, EIF5A2, ELOVL1, ENOX2, EPHA5, ETV3, EXOSC7, EXTL3, FBXO4, FBXW10B, FCAR, FETUB, FKBPL, FLJ20712,
FOXD3, FSCN2, GABPB1, GARNL3, GART, GCKR, GDNF, GJA9, GLRX3, GNAT2, GON4L, GRM7, GUCY1A2, GUCY2F, H3-4, H3C6, H4C7, HERC4, HEXA-AS1, HOXA2, HOXD9, HRAS, HRH4, HS3ST3B1, HTR1A,
HUS1, IFNA6, IFNA8, IFT88, INSL6, KCNC4, KCNK7, KDM8, KLHL18, KLHL35, KRT19P2, KRT36, KRT37, KRTAP4-7, LAMB4, LARP1, LCMT2, LENEP, LIG4, LINC00474, LINC01565, LLPH, LOC100130354, LOC100130741, LOC647070,
LPCAT3, LRRC3, MACF1, MAPK13, MAU2, MC3R, MCFD2, MECP2, MGC13053, MMP26, MR1, MRPS18C, MTCH1, MTHFSD, MTMR12, MTNR1B, MUSK, MYBBP1A, MYO7B, N4BP2L2-IT2, NAA10, NCLN, NEUROD2, NF2, NFRKB,
NKX2-5, NOP14, NPBWR2, NPHP1, NR1I2, NR2C2, NR5A1, NRL, NTN3, OR10C1, OR11A1, OR1F2P, OR2J2, OR7A10, OR7C1, OTOF, PARP11, PAX4, PBOV1, PCDH11Y, PCDHA5, PCDHB1, PCDHGA11, PCDHGA3, PCYT1A,
PDE6B, PFN1, PHKG2, PHLPP2, PI4KB, PKNOX1, PLA2G2F, PML, PPIA, PRDM9, PRDX2, PRKAR1B, PRR34, PSMD9, PTH, PTPN21, PTPRJ, PUF60, PYGO1, R3HCC1L, RAB30, RAD21L1, RARS2, RAVER2, RBMXL2,
RCVRN, REXO4, RFPL1, RGSL1, RLBP1, RNF185, RNF40, RNF6, RNF8, RPA4, RPS6KB1, RRN3P1, RXFP3, SBF1, SEMA3B, SFT2D2, SLC15A1, SLC4A10, SLC4A5, SMAD5-AS1, SMIM2, SNTB2, SOX1, SOX30, SP1,
SPG7, SPTLC3, SRF, SRRT, SSTR4, SSX7, STX6, SUGP1, SUPT7L, SYT12, TACR1, TAP2, TBR1, TBX2, TLL1, TMEM115, TP73, TREX2, TRHR, TRIM26, TRIP11, TRPC2, TRPC3, TRPC5, TRPV5,
TUBGCP2, U2AF2, UBR2, UNC93A, URB1, URGCP, VAV2, VEZF1, VWA7, WDR46, WNT1, WNT2B, WNT3, XCR1, XIAP, XYLB, ZBTB33, ZBTB40, ZBTB7A, ZCCHC14, ZFTRAF1, ZFX, ZNF134, ZNF154, ZNF208,
ZNF224, ZNF234, ZNF276, ZNF324B, ZNF335, ZNF343, ZNF355P, ZNF41, ZNF419, ZNF44, ZNF440, ZNF460, ZNF471, ZNF549, ZNF550, ZNF556, ZNF613, ZNF614, ZNF674, ZNF701, ZNF75D, ZNF79, ZNF821, ZXDC, ZZEF1

Down-regulated or lower (300):
ABCB11, ACADS, ADAM20, ADAMTS7, ADM2, AGAP2, AGFG1, AGFG2, AMN, ANG, APOC4, ARID3B, ARPIN, ASIP, ATAD5, AUNIP, AURKA, BCL9, BUB1, C11orf16, C13ORF41, C1orf159, C1orf174, CACNG4, CACNG5,
CANX, CASP9, CCHCR1, CCNB2, CD101, CDK1, CDK5R2, CDKL2, CEACAM3, CEACAM4, CEMP1, CENPO, CENPQ, CEP72, CETN1, CFAP70, CHERP, CHRNA2, CIB2, CLEC4E, CLTA, CLUL1, CNGB1, CNGB3, CNPY4,
COX10, CPLX2, CPNE3, CRISP1, CRYGB, CYP2A7P1, CYP2D6, DCLK2, DEPDC1, DKKL1, DNA2, DOHH, DPYSL2, DRP2, DSCC1, E2F1, ECD, EDDM3A, EDDM3B, EEF1A1, ELAVL3, EPB41L5, EPO, EPOR, ERBB3,
FAM174B, FBXO5, FGF17, FLJ11710, FOXP3, FPR1, FSHR, GABARAP, GATA2, GFRA4, GIPR, GIT1, GLP1R, GMCL1, GOLGA2P5, GOLGA8G, GOSR1, GP1BB, GP5, GPRIN2, GRIK5, GSK3A, GTF2A2, H2AX, H4C6,
HAUS5, HDAC6, HDGFL3, HECW1, HFE, HGH1, HIF3A, HJURP, HK2, HMGXB3, HMMR, HOXB3, HOXC11, HRH3, HROB, HSF4, HSP90B1, HTR6, HTR7, ICA1, ICMT, IFT140, IGHG1, IGSF9B, IQCH,
KCNA10, KCNA4, KDM4D, KIAA0509, KIF25-AS1, KLF17P1, KLHL3, KRT3, KSR1, KYAT1, L2HGDH, LIG3, LILRB3, LOC100507630, LRAT, LRRC75B, MAGEB4, MALT1, MAP4K2, MAPK1IP1L, MASP1, MATN1, MBL1P, METTL25B, MGAT1,
MIIP, MTMR2, MYCL, MYL10, NAGA, NAGLU, NCAPG, NCAPH, NCAPH2, NDC80, NDUFA7, NECTIN1, NIPSNAP1, NKX6-1, NPY4R, NR2F6, NT5M, NUP188, OCEL1, OR52A1, OR7A5, ORC3, OTULINL, P2RX2, PADI1,
PARP2, PCBD1, PDCD1, PDE6D, PDIA4, PDX1, PELP1, PEX14, PEX7, PFKFB2, PHF7, PHF8, PIAS1, PIGN, PIMREG, PIN1, PKD2L1, PLAAT2, PLCB2, PLCH1, PLK4, POLH, POU3F4, PPIL2, PRDM5,
PRKCE, PRODH2, PRSS23, PSMG2, PSPN, RAB3IL1, RAD51, RBM17, RBMS2, RBP3, RECQL5, RET, RGS10, RHEB, RNF122, RNLS, RPL27, RPLP0, RPN1, RPS10, RPS12, RPS13, RPS15, RPS15A, RPS23,
RPS27, RPS28, RPS29, RPSA, RTEL1, S1PR2, SAMD14, SCLY, SCTR, SEC14L4, SEMA6B, SEMA6C, SENP6, SIGLEC7, SLC13A3, SLC26A1, SLC2A4, SLC30A3, SLC5A5, SLC7A5, SMIM7, SMYD5, SPACA1, SPAG5, SPAG7,
SPAG8, SPG21, SPINT3, SSTR5, STAMBP, STARD8, SUV39H1, SUV39H2, SYDE1, SYT2, TASP1, TBC1D29P, TBX4, TBX6, TCP10L, TEX13A, TFAP4, THAP11, TIMELESS, TMCO1, TMEM258, TMEM97, TMPRSS5, TOP3A, TPT1,
TRAIP, TRAPPC13, TRAPPC9, TRIM17, TRIM48, TSKS, TTK, TULP2, TUT1, UBE2D4, UBE2L3, UCP3, UNC93B1, VIPR2, VPS16, WDTC1, WNT8B, WWOX, YBX2, ZNF221, ZNF280B, ZNF286A, ZNF287, ZNF358, ZNF492
